Set: CA-67-IB54_1uM
Species: Homo sapiens
Database: Harmonizome dataset NIBR DRUG-seq U2OS MoA Box Gene Expression Profiles
Description: Dose=1uM, (R)-N-(furan-2-ylmethyl)-2-(2-methoxyphenyl)-2-(2-oxo-1,2-dihydroquinoline-6-sulfonamido)-N-(thiophen-2-ylmethyl)acetamide, OGT (O-linked N-acetylglucosamine (GlcNAc) transferase) inhibitor targeting OGT (Novartis, 118634407)
Link: https://pubchem.ncbi.nlm.nih.gov/compound/118634407
Set type: drug perturbation
Association: gene-drug perturbation associations by differential expression of gene following drug perturbation
Measurement: gene expression by RNA-seq

Increased expression (28):
- SF3B5 (splicing factor 3b subunit 5)
- CCT7 (chaperonin containing TCP1 subunit 7)
- ATOX1 (antioxidant 1 copper chaperone)
- MT2A (metallothionein 2A)
- RPS29 (ribosomal protein S29)
- GALE (UDP-galactose-4-epimerase)
- RPS14 (ribosomal protein S14)
- BABAM2 (BRISC and BRCA1 A complex member 2)
- RABAC1 (Rab acceptor 1)
- RPS21 (ribosomal protein S21)
- PHB2 (prohibitin 2)
- A1BG (alpha-1-B glycoprotein)
- NDUFA9 (NADH:ubiquinone oxidoreductase subunit A9)
- RPL41 (ribosomal protein L41)
- BEX2 (brain expressed X-linked 2)
- POLR2L (RNA polymerase II, I and III subunit L)
- RPL39 (ribosomal protein L39)
- FES (FES proto-oncogene, tyrosine kinase)
- ATP1B2 (ATPase Na+/K+ transporting subunit beta 2)
- RPLP2 (ribosomal protein lateral stalk subunit P2)
- TSTD1 (thiosulfate sulfurtransferase like domain containing 1)
- MT1E (metallothionein 1E)
- AIG1 (androgen induced 1)
- RPLP1 (ribosomal protein lateral stalk subunit P1)
- BUD31 (BUD31 spliceosome associated protein)
- RPL37A (ribosomal protein L37a)
- RPS15 (ribosomal protein S15)
- AP2S1 (adaptor related protein complex 2 subunit sigma 1)

Decreased expression (14):
CXCL14, SMIM29, TNNT2, DCP1B, EI24, GMEB2, VIM, GLS2, BID, TPST1, CAV1, RNASE1, PHC2, CNN3
